# CPC001 HA1E 24H-fk 888-10.0

Organism: Homo sapiens
Source: Enrichr library LINCS L1000 Chem Pert
Set type: genes differentially expressed after treatment with a drug or compound
Resource: https://clue.io/

Up-regulated or higher (30):
ACO2 ATP2A3 BCL2 BCS1L CAPNS1 CCKBR CDC42EP1 CEP76 CPNE6 CTNNAL1 GABBR2 GIT2 HSPA13 IL6ST KCNK7 MAU2 PAGR1 POLR1HASP PRR16 PTPN21 SIGLEC8 SMARCD2 SNX11 SPICE1 ZNF783
ZNF79 ZNF839 ZNHIT2 ZNHIT6 ZP2

Down-regulated or lower (51):
NOP14-AS1, HOXB8, CD69, REX1BD, MTMR7, IGFBP1, DHRS2, ADRB3, IL17RC, HUS1, LMBR1L, NBR1, B9D2, KAZN, APC2, NALF2, IGFBP2, LST1, B4GALT7, COLGALT2, GNG12, PPP2R5D, CLCN7, ADM, ALDH2,
ARHGEF2, IL21R, MAP2K2, MEIS3P1, F11R, ZNF512B, NCR3, TGFB2, HLF, COPS8, USP7, ITCH, GOLGA1, BMP15, BNC2, BEX4, HHEX, CDK10, DICER1, TBC1D9, ATP2C1, ATP5MJ, CIB2, AP1M2, HMOX1,
CUL9
